monensin-7402
Homo sapiens, Harmonizome dataset CMAP Signatures of Differentially Expressed Genes for Small Molecules

Set type: small molecule perturbation
Association: gene-small molecule associations by differential expression of gene following small molecule perturbation
Measurement: gene expression by microarray

Increased expression (100):
TJAP1, COQ7, CCNG2, ZKSCAN5, ZMIZ2, GNPDA1, DDIT3, CDC42BPA, HERPUD1, ZNF276, KCNAB2, NKX3-2, RDH11, SQSTM1, SCD, SLC20A2, TAFAZZIN, SYNJ1, SLCO1B1, CTSF, PLCD1, EFNA3, PPP1R15A, ATP7A, SREBF2,
MR1, POMT2, DOP1B, DCTN1, CCN3, RPL7, PECAM1, CHAC1, LPIN1, GLRB, XRCC4, UAP1L1, HLA-DPA1, PCK2, IL33R, DDIT4, CNOT4, DSCC1, MNMIP1, KLHL24, INSIG1, ME3, NEU1, SAPCD1, PROSER1,
CA9, TBC1D8B, ARHGEF2, SOX4, LDLR, SPTLC2, TNK1, IGHMBP2, TAOK1, CARS1, MMP16, SQLE, PRSS12, SND1-IT1, TRIB3, CDKL3, SLC6A2, PAFAH2, ABL2, GUSBP3, ZNF165, FZR1, ASNS, FYB1, SLC7A11,
ARID1A, ZNF76, GMPR, CCPG1, NRP2, SLC31A2, ZNF778, SATB2, HMOX1, DND1, ZNF358, WSB1, DDX60, PLEKHO1, NOP16, NUPR1, STC2, IGFLR1, HMGCR, PLEKHM1, ENTPD7, PER1, C1orf54, KCNAB1, DLC1

Decreased expression (98):
CBX8, CCNT1, CXCL1, ZNF180, PPL, DENND3, GRAMD1B, CDH7, TIMM50, EYA3, POLL, ELAVL2, CYP17A1, TOB2, C1QTNF1, HAS2, RUNDC3B, MEIS1, IL7R, YOD1, CXCL6, PLPP3, MB, MTERF4, SLC22A4,
TCTN2, PTGS2, TMEM8B, H2AC11, MOB3B, METTL16, POLH, UNC119, ID1, FGD1, IFI6, SH3GL2, NUP62CL, GBX2, IPO8, ADRB2, ZDHHC14, SPOUT1, ABHD8, ZNF671, WDR62, BCL2A1, ZNF862, SECTM1, HOXC8,
NR1H3, ALDH3A1, IFI44L, SPEG, OR7E156P, INCENP, ARHGEF26, ZBTB39, ZNF253, CLEC10A, DNMBP, ACTG2, LIG4, CHST10, CTSO, BCL7A, MANBA, KCNN4, DNAJB14, DDX6, ZDHHC24, GLDC, TEP1, HOXC10, ACKR3,
ZNF510, TRAPPC14, HOXC13, SCEL, H3C1, HOXA2, KRT86, ISYNA1, P2RX5, BATF3, OR7E47P, RPP25, PARM1, H3C8, C10orf88, BTBD8, ID3, IL1B, NOTCH1, LRRC61, CD79A, CTSK, USP5
